Organism: Homo sapiens
Source: Enrichr library LINCS L1000 Chem Pert
Set type: genes differentially expressed after treatment with a drug or compound
Resource: https://clue.io/

Up-regulated or higher (21):
TFDP1, ABCA5, AURKA, ACSBG1, COMT, ADD3, MROH9, CD86, RPN1, ASGR2, CCL18, PRKAG2, CPNE6, CASP10, ATG12, STAT5B, CAT, OXCT1, FBXL6, DAAM2, APOE

Down-regulated or lower (61):
- ABR (ABR activator of RhoGEF and GTPase)
- ACOX1 (acyl-CoA oxidase 1)
- AOX1 (aldehyde oxidase 1)
- APBA1 (amyloid beta precursor protein binding family A member 1)
- APEX1 (apurinic/apyrimidinic endodeoxyribonuclease 1)
- APOE (apolipoprotein E)
- ASMTL-AS1 (ASMTL antisense RNA 1)
- ATP5F1D (ATP synthase F1 subunit delta)
- B4GALT7 (beta-1,4-galactosyltransferase 7)
- BCLAF1 (BCL2 associated transcription factor 1)
- C6orf62 (chromosome 6 open reading frame 62)
- CALCRL (calcitonin receptor like receptor)
- CAPN9 (calpain 9)
- CHM (CHM Rab escort protein)
- CNMD (chondromodulin)
- CYLD (CYLD lysine 63 deubiquitinase)
- DDX47 (DEAD-box helicase 47)
- DNASE2 (deoxyribonuclease 2, lysosomal)
- DTNA (dystrobrevin alpha)
- DTX2 (deltex E3 ubiquitin ligase 2)
- FAM224A (family with sequence similarity 224 member A)
- FMO2 (flavin containing dimethylaniline monoxygenase 2)
- FRZB (frizzled related protein)
- GABRA6 (gamma-aminobutyric acid type A receptor subunit alpha6)
- GGCX (gamma-glutamyl carboxylase)
- H2AC11 (H2A clustered histone 11)
- H2BC8 (H2B clustered histone 8)
- HLA-DRA (major histocompatibility complex, class II, DR alpha)
- HTR5A (5-hydroxytryptamine receptor 5A)
- HUS1 (HUS1 checkpoint clamp component)
- IFNW1 (interferon omega 1)
- IL13RA1 (interleukin 13 receptor subunit alpha 1)
- ITGB1BP1 (integrin subunit beta 1 binding protein 1)
- KCNK5 (potassium two pore domain channel subfamily K member 5)
- KLHL26 (kelch like family member 26)
- KLK5 (kallikrein related peptidase 5)
- LARP1 (La ribonucleoprotein 1, translational regulator)
- LSM14A (LSM14A mRNA processing body assembly factor)
- MAPKBP1 (mitogen-activated protein kinase binding protein 1)
- MARS1 (methionyl-tRNA synthetase 1)
- MLEC (malectin)
- NALF2 (NALCN channel auxiliary factor 2)
- NPAS2 (neuronal PAS domain protein 2)
- OR10J1 (olfactory receptor family 10 subfamily J member 1)
- PCLAF (PCNA clamp associated factor)
- PIP4K2A (phosphatidylinositol-5-phosphate 4-kinase type 2 alpha)
- POLR1HASP (POLR1H antisense, pseudogene)
- POU5F1B (POU class 5 homeobox 1B)
- PROM1 (prominin 1)
- PROS1 (protein S)
- RABEPK (Rab9 effector protein with kelch motifs)
- TMEM109 (transmembrane protein 109)
- ZNF839 (zinc finger protein 839)
- ZNF84 (zinc finger protein 84)
- ZNF862 (zinc finger protein 862)
- ZNF93 (zinc finger protein 93)
- ZNHIT1 (zinc finger HIT-type containing 1)
- ZNRF4 (zinc and ring finger 4)
- ZP2 (zona pellucida glycoprotein 2)
- ZPBP (zona pellucida binding protein)
- ZRSR2 (zinc finger CCCH-type, RNA binding motif and serine/arginine rich 2)

Set: CPC002 VCAP 24H-noscapine hydrochloride-10.0
